Organism: Homo sapiens
Source: Harmonizome dataset Tahoe Therapeutics Tahoe 100M Perturbation Atlas
Set type: drug perturbation
Association: gene-drug perturbation associations by differential expression of gene following drug perturbation
Measurement: gene expression by RNA-seq

Increased expression (100):
SCD, FTH1, YWHAZ, GAPDH, AGAP1, AHNAK, DSPP, GULP1, ARHGEF12, TXNRD1, CLIP2, FNDC3B, ARHGAP42, LPP, EPB41L1, LDHA, EPS8, GCLC, SVIL, FAM3C, PRELID2, TMEM123, MAP4, CANX, ZMYND8,
UBE2H, HDLBP, STC2, EIF1, GFPT1, CDC42BPA, ITCH, PLEC, WWC1, CTSA, TNFRSF21, ESYT2, HM13, SLC2A1, CUX1, SNX9, KTN1, HSP90AA1, ARHGAP32, HSPA8, PTPRN2, PPDPF, AVL9, CTNND1, IQGAP1,
ANKRD11, PABPC1, CTBP2, SMAD3, ERO1A, HSPD1, TRIO, RAPGEF2, SRRM2, KRT18, BCL2L1, PDIA3, ARHGAP5, AKAP13, SETD5, FGD4, FHIT, DST, IARS1, HSPA5, GOLGA4, PATJ, ARHGAP35, RAD51B, SBF2,
SLC20A2, P4HA1, MYH14, EEF2, WWOX, SLC2A3, OSBPL10, NR6A1, TJP1, GOLGB1, FNBP1L, LARP1, JMJD1C, TAS2R14, PARP14, ZNF148, COBL, PGK1, LCOR, NF1, SFTPA2, KMT2C, SND1, IGF2BP2, ANXA4

Decreased expression (100):
TMSB10, CTNNB1, PTMA, CEMIP, UBC, RPS27A, HNRNPA2B1, SDK1, KRT8, MAML2, RPL23, RPS12, HNRNPH1, ELF3, WSB1, JUN, ECT2, ARL6IP1, LUC7L3, RPL37A, NKD1, RBM25, EIF4A2, NCEH1, PCSK5,
RPS3, CCNL1, EZH2, RPL36, TRA2A, TRA2B, INTS6, GLS2, RPS19, ARHGAP26, IFRD1, NUCKS1, HMGB2, ATP5F1E, ITGA6, LOC102724023, TAF1D, NPM1, SMC4, DNAJC5, RPL9, PDE4D, RPL11, NAMPT, SET,
UQCRB, EEPD1, CENPE, RPS21, TBL1XR1, MAP3K8, RPL26, KCNH8, NOP58, RPL5, H3-3B, TPT1, SLC25A5, FOS, NSUN6, PSME4, TPX2, RCOR1, POLR2A, GSTP1, RPL18, NAV2, OGA, G3BP1, PPP1R10,
RPL12, SFPQ, DDX27, HNRNPM, BCLAF1, DUSP5, LAMB3, SORBS1, CFAP161, HMGA2, DDX5, TFRC, RRM2, RALY, CMSS1, SLC12A2, MYL12B, DDX3X, COX6C, TFG, SMURF2, NR4A2, CENPF, LAMA4, FTL

Gene list: Neratinib (maleate)_SW1417
Neratinib (maleate) perturbation in SW1417 cell line (Tahoe Therapeutics)
